Gene set: CRCGN015_MCF10A_48H:L10
Species: Homo sapiens
Database: Harmonizome dataset Carcinogenome Chemical Perturbation Carcinogenicity Signatures
Description: resorcinol 97.3 um perturbation at 48 h in MCF10A (Carcinogenome)
Set type: small molecule perturbation
Association: gene-small molecule perturbation associations by differential expression of gene following small molecule perturbation
Measurement: gene expression by L1000 assay

Increased expression (5):
- CHMP6 (charged multivesicular body protein 6)
- SLC37A4 (solute carrier family 37 member 4)
- PRKCH (protein kinase C eta)
- USP7 (ubiquitin specific peptidase 7)
- HBA1 (hemoglobin subunit alpha 1)

Decreased expression (7):
KRT14 VIM PUF60 SCRIB RND3 TM9SF3 SLCO1B3
